Organism: Homo sapiens
Source: DSigDB
Evidence: expression signature from Connectivity Map microarrays

Down in HL60 cells (7):
SSX1 NAG18 ABO PTGER3 POLH DMP1 NF2

Up in MCF7 cells (1):
ZNF652

Down in PC3 cells (1):
- MAT2A (methionine adenosyltransferase 2A)

Compound: hecogenin
